# Huperzine A

Organism: Homo sapiens
Source: Enrichr library Proteomics Drug Atlas 2023
Set type: proteins whose abundance changes after treatment with a compound
Resource: https://www.nature.com/articles/s41587-022-01539-0

Up-regulated or higher (147):
- CCAR2 (cell cycle and apoptosis regulator 2)
- CCHCR1 (coiled-coil alpha-helical rod protein 1)
- SNX11 (sorting nexin 11)
- SLC26A2 (solute carrier family 26 member 2)
- TBC1D31 (TBC1 domain family member 31)
- SUPT3H (SPT3 homolog, SAGA and STAGA complex component)
- ING2 (inhibitor of growth family member 2)
- SYN2 (synapsin II)
- TMEM131L (transmembrane 131 like)
- WASHC2C (WASH complex subunit 2C)
- MAGEA12 (MAGE family member A12)
- ANKRD54 (ankyrin repeat domain 54)
- POF1B (POF1B actin binding protein)
- GATA6 (GATA binding protein 6)
- PXDN (peroxidasin)
- PCGF5 (polycomb group ring finger 5)
- TSTD2 (thiosulfate sulfurtransferase like domain containing 2)
- SLC1A1 (solute carrier family 1 member 1)
- LAMA1 (laminin subunit alpha 1)
- PIMREG (PICALM interacting mitotic regulator)
- TMCO6 (transmembrane and coiled-coil domains 6)
- SPATA2 (spermatogenesis associated 2)
- SEMA6B (semaphorin 6B)
- ZZZ3 (zinc finger ZZ-type containing 3)
- CRAMP1 (cramped chromatin regulator 1)
- ZHX3 (zinc fingers and homeoboxes 3)
- ABCF1 (ATP binding cassette subfamily F member 1)
- TMCO4 (transmembrane and coiled-coil domains 4)
- PHF1 (PHD finger protein 1)
- CD320 (CD320 molecule)
- OTUD3 (OTU deubiquitinase 3)
- ZNF827 (zinc finger protein 827)
- MCM8 (minichromosome maintenance 8 homologous recombination repair factor)
- ATF6B (activating transcription factor 6 beta)
- BRK1 (BRICK1 subunit of SCAR/WAVE actin nucleating complex)
- TXN2 (thioredoxin 2)
- SUFU (SUFU negative regulator of hedgehog signaling)
- SYDE1 (synapse defective Rho GTPase activating protein 1)
- CENPH (centromere protein H)
- CETN1 (centrin 1)
- GATD1 (glutamine amidotransferase class 1 domain containing 1)
- USP19 (ubiquitin specific peptidase 19)
- ABCA7 (ATP binding cassette subfamily A member 7)
- FBXO17 (F-box protein 17)
- TCF7 (transcription factor 7)
- MYH7 (myosin heavy chain 7)
- SRD5A3 (steroid 5 alpha-reductase 3)
- TP53 (tumor protein p53)
- ZNF552 (zinc finger protein 552)
- ZNF624 (zinc finger protein 624)
- ZUP1 (zinc finger containing ubiquitin peptidase 1)
- RTL8C (retrotransposon Gag like 8C)
- ADAT2 (adenosine deaminase tRNA specific 2)
- HPSE (heparanase)
- CCDC97 (coiled-coil domain containing 97)
- STARD7 (StAR related lipid transfer domain containing 7)
- POLR1D (RNA polymerase I and III subunit D)
- TEAD1 (TEA domain transcription factor 1)
- PSRC1 (proline and serine rich coiled-coil 1)
- TINF2 (TERF1 interacting nuclear factor 2)
- TGFBRAP1 (transforming growth factor beta receptor associated protein 1)
- MZT2A (mitotic spindle organizing protein 2A)
- PECR (peroxisomal trans-2-enoyl-CoA reductase)
- MIIP (migration and invasion inhibitory protein)
- SPC24 (SPC24 component of NDC80 kinetochore complex)
- DCAF12 (DDB1 and CUL4 associated factor 12)
- RFX2 (regulatory factor X2)
- EWSR1 (EWS RNA binding protein 1)
- GSDME (gasdermin E)
- ANKEF1 (ankyrin repeat and EF-hand domain containing 1)
- MATR3 (matrin 3)
- ZNF776 (zinc finger protein 776)
- SGCE (sarcoglycan epsilon)
- FAM133A (family with sequence similarity 133 member A)
- STMN3 (stathmin 3)
- CDKN3 (cyclin dependent kinase inhibitor 3)
- RSAD1 (radical S-adenosyl methionine domain containing 1)
- ARG2 (arginase 2)
- TUBB4A (tubulin beta 4A class IVa)
- PIP (prolactin induced protein)
- HDAC7 (histone deacetylase 7)
- MCL1 (MCL1 apoptosis regulator, BCL2 family member)
- GMNN (geminin DNA replication inhibitor)
- ARHGAP19 (Rho GTPase activating protein 19)
- PIAS1 (protein inhibitor of activated STAT 1)
- BRD8 (bromodomain containing 8)
- DUOX1 (dual oxidase 1)
- GCSH (glycine cleavage system protein H)
- RPLP1 (ribosomal protein lateral stalk subunit P1)
- SHPRH (SNF2 histone linker PHD RING helicase)
- ATF1 (activating transcription factor 1)
- ZNF518B (zinc finger protein 518B)
- MEF2A (myocyte enhancer factor 2A)
- ZNF280B (zinc finger protein 280B)
- RPLP2 (ribosomal protein lateral stalk subunit P2)
- SIVA1 (SIVA1 apoptosis inducing factor)
- TYSND1 (trypsin like peroxisomal matrix peptidase 1)
- TULP3 (TUB like protein 3)
- MAD2L2 (mitotic arrest deficient 2 like 2)
- QPCTL (glutaminyl-peptide cyclotransferase like)
- NRM (nurim)
- PEA15 (proliferation and apoptosis adaptor protein 15)
- ZNF395 (zinc finger protein 395)
- PPARD (peroxisome proliferator activated receptor delta)
- FGD1 (FYVE, RhoGEF and PH domain containing 1)
- TCAIM (T cell activation inhibitor, mitochondrial)
- HNRNPU (heterogeneous nuclear ribonucleoprotein U)
- SPOP (speckle type BTB/POZ protein)
- ZNF777 (zinc finger protein 777)
- TENM2 (teneurin transmembrane protein 2)
- RPE (ribulose-5-phosphate-3-epimerase)
- NIPA1 (NIPA magnesium transporter 1)
- WDSUB1 (WD repeat, sterile alpha motif and U-box domain containing 1)
- TEPSIN (TEPSIN adaptor related protein complex 4 accessory protein)
- NHEJ1 (non-homologous end joining factor 1)
- KLHL20 (kelch like family member 20)
- XPA (XPA, DNA damage recognition and repair factor)
- CALM2 (calmodulin 2)
- MARCHF7 (membrane associated ring-CH-type finger 7)
- PRX (periaxin)
- PTBP1 (polypyrimidine tract binding protein 1)
- ZSCAN29 (zinc finger and SCAN domain containing 29)
- ZNF561 (zinc finger protein 561)
- PHF12 (PHD finger protein 12)
- TAF1D (TATA-box binding protein associated factor, RNA polymerase I subunit D)
- MXRA7 (matrix remodeling associated 7)
- B3GLCT (beta 3-glucosyltransferase)
- TMEM39B (transmembrane protein 39B)
- SLC6A6 (solute carrier family 6 member 6)
- GID4 (GID complex subunit 4 homolog)
- SLF2 (SMC5/6 complex localization factor 2)
- TCEA2 (transcription elongation factor A2)
- DIXDC1 (DIX domain containing 1)
- CHMP4C (charged multivesicular body protein 4C)
- REV3L (REV3 like, DNA directed polymerase zeta catalytic subunit)
- CDC6 (cell division cycle 6)
- TFAP2C (transcription factor AP-2 gamma)
- DNAH1 (dynein axonemal heavy chain 1)
- HDAC5 (histone deacetylase 5)
- ZNF507 (zinc finger protein 507)
- TM7SF2 (transmembrane 7 superfamily member 2)
- CYP4F22 (cytochrome P450 family 4 subfamily F member 22)
- NRBF2 (nuclear receptor binding factor 2)
- RAD54L (RAD54 like)
- DNAH12 (dynein axonemal heavy chain 12)
- FUT1 (fucosyltransferase 1 (H blood group))
- DGCR2 (DiGeorge syndrome critical region gene 2)

Down-regulated or lower (145):
ABCB1, ABHD5, ACBD5, ACTN4, ADPRH, AGPAT4, ALG8, ALS2CL, AREG, ASAP3, ATP7A, B4GALT7, BLZF1, CASP9, CCNDBP1, CCNQ, CDC37, CDK11A, CDKN1A, CDS2, CEP63, CES3, CLN8, CMC1, CNST,
CREG1, CUX1, CYBA, DALRD3, DGAT1, DNASE2, DNPH1, EMB, ENO1, EPB41L5, EPDR1, EPHB2, ESYT2, FABP6, FBXL4, FBXW4, FCHO1, FGFBP1, FGFR1, FN1, FRS2, GDF15, GJC1, GPD1, HASPIN,
HLA-B, HM13, HMGN4, HRH1, IGFBP2, KCTD6, KIAA0319L, KIF3C, KIF5C, KIFC3, KLC1, KLHL2, MCM9, MCTP2, MED13, MFSD6, MIGA2, MKRN1, MRPL35, MTERF1, MYLK, NAGS, NDRG1, NEK4, NOL3,
NQO1, OGFOD2, OPA3, OPTN, OTULINL, PABPN1, PACC1, PANK3, PDGFC, PGPEP1, PHF20L1, PLEC, PLK2, PLPP3, POLR2M, PPIL2, PTGES, PVR, RAD9A, RAP1GAP2, RAPGEF5, RGS12, RNF13, RPP25, RUNDC1,
RUSC2, SCAP, SDF2, SERINC1, SERPINE1, SERPINI1, SH3D19, SLC25A52, SLC31A1, SLC7A2, SLC7A6OS, SLC9A1, SPATA20, SPEG, SPPL2B, STK40, TACSTD2, TAF1L, TBC1D22B, TEAD2, TEAD3, TECPR1, TIAM2, TMTC2, TP53I11,
TSPAN9, TTC17, TTC31, TTN, TYRO3, UBL7, UPRT, USP30, USP43, UXT, VAMP4, VAPA, VIM, VMA12, VPS37A, VSIR, ZFYVE28, ZMYM6, ZNF746, ZNF771
